metharbital
Homo sapiens, Harmonizome dataset LINCS L1000 CMAP Chemical Perturbation Consensus Signatures

Set type: small molecule perturbation
Association: gene-small molecule associations by differential expression of gene following small molecule perturbation
Measurement: gene expression by L1000 assay

Increased expression (2):
- NR3C1 (nuclear receptor subfamily 3 group C member 1)
- TBX2 (T-box transcription factor 2)

Decreased expression (1):
- CASP10 (caspase 10)
